MK-8245
Homo sapiens, Enrichr library LINCS L1000 Chem Pert Consensus Sigs

Set type: genes differentially expressed after treatment with a drug or compound
Resource: https://maayanlab.cloud/sigcom-lincs/#/Download

Up-regulated or higher (248):
CYP51A1, LAPTM4B, TAGLN2, EGLN3, MOSPD1, S100A4, ECM2, GSTA4, LMO4, SCGB2A2, RDH11, DESI2, PIR, ICAM2, HOPX, SLC19A2, CEBPA, LIPA, SDC1, FDFT1, PBX3, HPGD, SPINK1, SLC39A14, SERPINF1,
HMGCR, NSG1, UGT2B4, IL1RN, GCHFR, PLN, AKR1C1, FKBP1B, FADS2, IDE, ANG, SHLD2, GUCY1A1, FABP5, RPA3, CBS, STK26, ANXA5, TPSB2, PCOLCE2, ACSL4, PLAC8, ELOVL4, ANKRD10, PDGFRA,
RP2, MKKS, INSIG1, MPZL2, KRT1, ASF1A, MLLT11, IL32, CYP4B1, SERPINB9, CYB5A, DAPK1, DCXR, VWA5A, CXCL10, PLEKHM1, GPX2, IMPA2, EFNA1, TM4SF1, PAPSS2, FGB, IDH1, TMEM123, PKP2,
SMPDL3A, VAMP8, MFAP3L, FBLN2, KRT14, PRKAG2, TIMM17B, CFH, CDO1, TMSB15A, IDI1, ADGRL2, DSC3, PDGFRL, DEPP1, FLG, ZCCHC10, HSPB8, HNMT, UCHL1, TPSAB1, TMEM45A, MATN2, SCD, CSTA,
KMO, KRAS, PSMB8, TMEM14A, CCL19, RAPGEF5, S100A14, GRAMD1C, BCHE, FBLN1, CXCL9, CRP, GCH1, FZD6, MMP7, TMT1A, EBP, KLK5, KRT23, KRT16, EMP3, NNMT, ATF3, CLDN1, TMEM38B,
TFPI, SQLE, GSTT1, ACOT9, CXCL14, C3, S100A2, COMMD8, SYBU, DCN, AKR1C3, DIPK1A, MT1M, PDZK1, IFI27, KRT5, TNFAIP8, APOC1, NXT2, STOM, ARG2, CYP1B1, PPP1R3C, TRAPPC3, NUSAP1,
SLC16A1, GOT1, TXNDC9, PRDX4, RAB9A, PROCR, BIRC3, NFKBIA, PPIC, UGDH, LGALSL, ANXA4, TCEAL9, SCGB1D2, TM4SF4, GAS1, CALML5, FGG, ACAT2, PSAT1, SAMD4A, FDPS, MCTP1, GC, DNAJA3,
SLC2A6, PYROXD1, SPART, TMX1, PLS3, JPT1, GABRP, ABCD3, CNIH4, RGCC, DSG3, AADAC, RECK, CTSK, AQP3, DHCR24, CP, AHNAK2, HSD11B1, PTGIS, HSPA13, SORBS1, MSMO1, CYCS, PCSK6,
ECM1, CGRRF1, INSIG2, HMGCS1, PLEKHF2, ADH1B, GSPT2, FRZB, MFAP5, MCUB, SLC38A1, HSD17B6, ADH5, TSC22D3, CTH, NSL1, DNAJC15, CPB2, KRT17, NFATC3, TJP2, ANXA9, ADIRF, TNFSF10, GUCY1B1,
MAT2B, ADGRG6, GATA6, ARHGDIB, HIKESHI, SLC30A1, SAR1B, GATM, IL15, COXFA4L2, AKR1C2, MGAT2, CLEC2B, ALDOC, HSD17B4, EIF5, PSMA3, S100A8, IGFBP1, CDC14B, TRIM29, KLK8, ELOVL6

Down-regulated or lower (246):
EPCAM, DHRS2, GALNT3, SLC26A2, AGAP1, MINK1, MTA1, LRRFIP1, STC1, FCGBP, PTX3, TPM2, PCSK1, SIDT1, MMP3, CLCA1, GSN, PDZRN3, GALNT12, CTSZ, EIF2S3, PHIP, GOLGA8A, RHOBTB3, TPBG,
MPO, ANKRD11, LRPPRC, TLR4, MAGEA12, EPHB2, NRCAM, HSPH1, AKAP9, MAST3, PTOV1, RBM25, DNAJC2, COL6A1, SPTBN1, MXD1, DUSP4, CA4, ASPH, SF1, DLK1, TENT5C, LIG1, ITPK1, CHGB,
STK39, RSRP1, FOSL2, RERE, RSRC2, KDM5D, PPIG, JMJD6, TTC3, PNMA8A, PNISR, APLP1, IFI6, TFF3, RRP12, CDKN1A, ZSWIM8, USP47, PGGHG, GALNT10, INPPL1, HSP90B1, MMP12, C5AR1, MAGEA3,
TRIP12, VPS13B, CNOT4, ZNF83, PAX5, OPHN1, MUC2, CDH17, PRAME, DDX42, FUCA1, EIF1AY, RSL1D1, SLC26A3, ABCC3, SEMA3B, RASA4, PEG10, PSAP, ZMAT3, SCARB2, RRS1, UQCRH, TXNL4B, PCP4,
ETS1, HNRNPL, WFS1, CEACAM6, SNAP25, LTBP3, ITM2C, TGM2, ZNF580, OBSL1, GNAS, STX16, WLS, TENT5A, NRN1, EIF3A, PRPF8, PLOD2, PHLDA2, CTR9, PCDH9, TTC17, MBOAT7, TFF1, LXN,
AKR7A2, YLPM1, PPP3R1, MLPH, TREM1, CXCL8, GPD1L, DIRAS3, DHDDS, CHMP2A, NR4A2, IFT122, HSPA8, PNN, AUTS2, ITGB3, MAP7, PRKCSH, PROM1, HDLBP, CDK5RAP3, OLFM4, POU4F1, DCBLD2, PLAUR,
MGAM, EFEMP2, NPTX1, KCNK3, NCOA1, IGFBP5, SPATA20, YWHAE, MYL6B, TBX3, ATP8A1, AMPD2, GPI, TFPI2, TPCN1, GATAD1, ZNF394, TGFBR2, SRSF5, TAF10, FYB1, MAGEA6, ATP9A, ARHGAP17, PI4KA,
ZNF692, WNT5A, TSC2, SIRT3, MAGEB2, CD83, GLG1, TTLL3, KRT18, GPA33, GAPDH, TARBP1, ADM, PPP1R9A, CEACAM8, RREB1, CRISP3, CH25H, WSB1, NUP205, ITGA2, CXCL1, PABPC4, DMXL2, CAMP,
RPS4Y1, USP7, NAIP, CAMK2N1, SFRP1, PHLDA1, MARCKS, CASP2, SUSD6, ZBTB38, U2SURP, ZNF331, TRH, MSX1, SON, ACADVL, HMGA2, MDM2, GRAMD1B, CHD7, ST3GAL5, LAMB1, OGA, CCDC86, TSPAN5,
GSTK1, NDRG1, COG7, TCN1, STX1A, ZNF91, IVNS1ABP, SATB2, SCD5, EFNB2, LCN2, MYH10, MAL, EIF5A, BCLAF1, MDC1, SRRT, MS4A1, SYT17, CSAD, SLC25A37
